Organism: Homo sapiens
Source: Harmonizome dataset Tahoe Therapeutics Tahoe 100M Perturbation Atlas
Set type: drug perturbation
Association: gene-drug perturbation associations by differential expression of gene following drug perturbation
Measurement: gene expression by RNA-seq

Increased expression (100):
- RRM2 (ribonucleotide reductase regulatory subunit M2)
- HSP90B1 (heat shock protein 90 beta family member 1)
- HSP90AB1 (heat shock protein 90 alpha family class B member 1)
- TOP2A (DNA topoisomerase II alpha)
- SRSF1 (serine and arginine rich splicing factor 1)
- CALR (calreticulin)
- HSP90AA1 (heat shock protein 90 alpha family class A member 1)
- HNRNPA2B1 (heterogeneous nuclear ribonucleoprotein A2/B1)
- YAP1 (Yes1 associated transcriptional regulator)
- CENPF (centromere protein F)
- SMC4 (structural maintenance of chromosomes 4)
- TPX2 (TPX2 microtubule nucleation factor)
- TPR (translocated promoter region, nuclear basket protein)
- KIF4A (kinesin family member 4A)
- DNAJA1 (DnaJ heat shock protein family (Hsp40) member A1)
- NDC80 (NDC80 kinetochore complex component)
- NR4A3 (nuclear receptor subfamily 4 group A member 3)
- DYRK1A (dual specificity tyrosine phosphorylation regulated kinase 1A)
- SYNE2 (spectrin repeat containing nuclear envelope protein 2)
- WWOX (WW domain containing oxidoreductase)
- PIK3R3 (phosphoinositide-3-kinase regulatory subunit 3)
- TRA2B (transformer 2 beta homolog)
- NR4A1 (nuclear receptor subfamily 4 group A member 1)
- CIP2A (cellular inhibitor of PP2A)
- HUWE1 (HECT, UBA and WWE domain containing E3 ubiquitin protein ligase 1)
- RPS7 (ribosomal protein S7)
- ZSWIM6 (zinc finger SWIM-type containing 6)
- SMC1A (structural maintenance of chromosomes 1A)
- RACGAP1 (Rac GTPase activating protein 1)
- CENPE (centromere protein E)
- NPM1 (nucleophosmin 1)
- HSPA8 (heat shock protein family A (Hsp70) member 8)
- PRELID2 (PRELI domain containing 2)
- CCNL1 (cyclin L1)
- EPHA6 (EPH receptor A6)
- HELB (DNA helicase B)
- NR4A2 (nuclear receptor subfamily 4 group A member 2)
- KIF11 (kinesin family member 11)
- RBBP7 (RB binding protein 7, chromatin remodeling factor)
- GBE1 (1,4-alpha-glucan branching enzyme 1)
- ADIPOR2 (adiponectin receptor 2)
- TPM3 (tropomyosin 3)
- SPTSSA (serine palmitoyltransferase small subunit A)
- STAT1 (signal transducer and activator of transcription 1)
- TFG (trafficking from ER to golgi regulator)
- FOXM1 (forkhead box M1)
- AURKA (aurora kinase A)
- NASP (nuclear autoantigenic sperm protein)
- HIVEP2 (HIVEP zinc finger 2)
- HNRNPUL2 (heterogeneous nuclear ribonucleoprotein U like 2)
- EZH2 (enhancer of zeste 2 polycomb repressive complex 2 subunit)
- DDX23 (DEAD-box helicase 23)
- ANKRD36 (ankyrin repeat domain 36)
- B4GALNT1 (beta-1,4-N-acetyl-galactosaminyltransferase 1)
- INTS6 (integrator complex subunit 6)
- KIAA1328 (KIAA1328)
- MAPRE1 (microtubule associated protein RP/EB family member 1)
- CALM2 (calmodulin 2)
- GDI2 (GDP dissociation inhibitor 2)
- CEP128 (centrosomal protein 128)
- ARRDC3 (arrestin domain containing 3)
- IQGAP3 (IQ motif containing GTPase activating protein 3)
- HMGB2 (high mobility group box 2)
- DNAJC5 (DnaJ heat shock protein family (Hsp40) member C5)
- SUPT6H (SPT6 homolog, histone chaperone and transcription elongation factor)
- SDK1 (sidekick cell adhesion molecule 1)
- SERGEF (secretion regulating guanine nucleotide exchange factor)
- BNIP3L (BCL2 interacting protein 3 like)
- UHMK1 (U2AF homology motif kinase 1)
- SMARCA5 (SNF2 related chromatin remodeling ATPase 5)
- ZEB1 (zinc finger E-box binding homeobox 1)
- DSCAM (DS cell adhesion molecule)
- PPID (peptidylprolyl isomerase D)
- KIF18A (kinesin family member 18A)
- MSN (moesin)
- BZW1 (basic leucine zipper and W2 domains 1)
- SFPQ (splicing factor proline and glutamine rich)
- KIFC1 (kinesin family member C1)
- FAM111A (FAM111 trypsin like peptidase A)
- FANCI (FA complementation group I)
- SEC31A (SEC31 homolog A, COPII component)
- TBC1D22A (TBC1 domain family member 22A)
- HSPH1 (heat shock protein family H (Hsp110) member 1)
- FLNA (filamin A)
- SRSF5 (serine and arginine rich splicing factor 5)
- PCNA (proliferating cell nuclear antigen)
- FBXL7 (F-box and leucine rich repeat protein 7)
- NUMA1 (nuclear mitotic apparatus protein 1)
- LAMP2 (lysosome associated membrane protein 2)
- CEP192 (centrosomal protein 192)
- PLOD2 (procollagen-lysine,2-oxoglutarate 5-dioxygenase 2)
- ID2 (inhibitor of DNA binding 2)
- CRISPLD1 (cysteine rich secretory protein LCCL domain containing 1)
- TBC1D15 (TBC1 domain family member 15)
- UBQLN1 (ubiquilin 1)
- UBR5 (ubiquitin protein ligase E3 component n-recognin 5)
- EPS8 (EGFR pathway substrate 8, signaling adaptor)
- PSMD11 (proteasome 26S subunit, non-ATPase 11)
- PPP1CB (protein phosphatase 1 catalytic subunit beta)
- PCMTD1 (protein-L-isoaspartate (D-aspartate) O-methyltransferase domain containing 1)

Decreased expression (100):
VIM, TMSB10, GAPDH, MMP12, SCD, SEMA3A, ALDH1A1, SMURF2, ANKRD12, MYL12B, RPL35A, AREG, RPL23, SERPINB2, EHBP1, SLC38A2, DLC1, SLC2A3, SRGAP1, NLGN1, RPS6, PCDH7, RASAL2, BCHE, VMP1,
ANXA1, RPL19, FTL, PTMA, LRRTM4, RPS19, CLDN1, SEMA3C, AHNAK, DPYD, RPLP1, HMGA2, EIF1, HSPB1, ERC1, ATP5F1B, NR5A2, JMJD1C, HMGA1, S100A6, UAP1, RPL8, NHSL1, RPS21, GARS1,
ZBTB20, AKAP12, PFN1, EGR1, USP34, IPO7, KRR1, ACTG1, BIRC6, CARD16, KLF6, CSNK1A1, KPNB1, RPLP2, GNAS, PITPNC1, SLC38A1, RPS14, CUX1, IFIH1, RPL36, EIF4G3, CNRIP1, RPS23, TXNRD1,
DST, RAB10, RPS16, CMIP, NFAT5, RAB7A, MYL12A, DCBLD2, RPL26, MAP4, GJA1, RERE, FBXO11, STARD4, MTHFD2, ITGBL1, TMEM41B, CUBN, EEF2, PABPC1, PTMS, RPL34, TPI1, NF1, LRPPRC

Gene set: Retinoic acid_A-427
Retinoic acid perturbation in A-427 cell line (Tahoe Therapeutics)
